Organism: Homo sapiens
Source: Harmonizome dataset Carcinogenome Chemical Perturbation Carcinogenicity Signatures
Set type: small molecule perturbation
Association: gene-small molecule perturbation associations by differential expression of gene following small molecule perturbation
Measurement: gene expression by L1000 assay

Increased expression (22):
LCN2, SFTPB, DIPK1A, IKZF1, RRAGA, GPER1, NMU, PLSCR1, STXBP2, ADO, NUDT9, TIAM1, MCM3, HBA1, RPL39, PRR15L, COMMD1, CRTAP, DDX42, TNIP1, RPS12, CHN1

Decreased expression (20):
- TRIB3 (tribbles pseudokinase 3)
- IARS2 (isoleucyl-tRNA synthetase 2, mitochondrial)
- ZNF586 (zinc finger protein 586)
- ST6GALNAC2 (ST6 N-acetylgalactosaminide alpha-2,6-sialyltransferase 2)
- PLEKHJ1 (pleckstrin homology domain containing J1)
- TARBP1 (tRNA guanosine 2 -O-methyltransferase TARBP1)
- PCNA (proliferating cell nuclear antigen)
- TLR4 (toll like receptor 4)
- LOC124907782 (dual specificity protein phosphatase 22)
- HSPB1 (heat shock protein family B (small) member 1)
- CHMP4B (charged multivesicular body protein 4B)
- RFC2 (replication factor C subunit 2)
- OXA1L (OXA1L mitochondrial inner membrane insertase)
- SLC7A5 (solute carrier family 7 member 5)
- PPP2R5E (protein phosphatase 2 regulatory subunit B'epsilon)
- FGFR4 (fibroblast growth factor receptor 4)
- NRIP1 (nuclear receptor interacting protein 1)
- PPOX (protoporphyrinogen oxidase)
- PERP (p53 apoptosis effector related to PMP22)
- WASHC4 (WASH complex subunit 4)

Gene list: CRCGN010_HEPG2_24H:M03
tris(2-chloroethyl) phosphate 10.05 um perturbation at 24 h in HEPG2 (Carcinogenome)
